KCNIP4
Homo sapiens, Harmonizome dataset CM4AI KOLF21J CRISPRi Gene Perturbation Atlas

Kv channel interacting protein 4. This gene encodes a member of the family of voltage-gated potassium (Kv) channel-interacting proteins (KCNIPs), which belong to the recoverin branch of the EF-hand superfamily. Members of the KCNIP family are small calcium binding proteins. They all have EF-hand-like domains, and differ from each other in the N-terminus. They are integral subunit components of native Kv4 channel complexes. They may regulate A-type currents, and hence neuronal excitability, in response to changes in intracellular calcium. This protein member also interacts with presenilin. Multiple alternatively spliced transcript variants encoding distinct isoforms have been identified for this gene. [provided by RefSeq, Jul 2008] (NCBI Entrez Gene Database, 80333)

Set type: gene perturbation
Association: gene-gene perturbation associations by differential expression of gene A following perturbation of gene B
Measurement: gene expression by RNA-seq

Increased expression (188):
ASCL2, RSPO3, TUBB8, TUBB1, SLC16A8, MBD3L3, DSG3, MUC5B, TM4SF4, ZNF467, CD19, IGFL3, ADGRE3, NPAP1, SLC5A1, UCN, TNFRSF13B, TMPRSS11D, NEU4, SHCBP1L, CD226, HIGD1C, NR2F2, PRSS27, FAM9C,
SLC22A9, PRR29, HMX1, IL2RB, GNG13, SYCE3, KCNIP3, SIM1, GNAT3, DRP2, GSG1, CYP4F12, PLVAP, MS4A6E, VN1R1, LTB4R2, PCDHGA9, ARX, HBG1, SQOR, ALPG, CLXN, SPATA46, MPIG6B, NFILZ,
PPDPFL, CCDC197, ZNF593OS, C17orf113, CIMAP1B, FAM240A, TCERG1L, MYZAP, P2RY6, FRMD7, ERAS, ACTL10, IRF5, ITK, CIMIP4, OLAH, LRIT3, MYOC, CCR1, UTS2, STARD6, ROPN1, PRG3, LTB, IQCF3,
C3orf85, CHI3L2, SERPINB11, LCT, OXGR1, CPA1, HTR1B, AGAP2, KCNK9, SMIM23, TMEM132E, GFI1B, GSTA1, B4GALNT1, CDH17, MAGEA2B, C11orf96, SLC17A8, VWA3B, C2CD4A, CNGB3, SST, CCDC27, ALDH3B2, HTR1F,
KLK3, CPA4, WFDC6, DMRTA2, CRYBB2, CTXN2, AQP9, A3GALT2, MMP12, KCNA1, MGP, CLCA1, APOL4, LMX1A, CD8A, PRAP1, PDK4, C4BPA, PTPN7, C10orf90, PF4V1, PHACTR3, CRTAM, NPAS4, DEFB134,
GPR62, PRSS55, OR14J1, ZMYND10, DLX5, ZMYND15, ROS1, ACKR2, CHRM1, LHX5, STBD1, RHCE, SPIN2B, NPIPA2, RIMOC1, PLXDC1, NDST3, ETV1, XTBD1, ZNF660, NGEF, ERMP1, PPP2R2D, MFF, LSM12,
BCAS2, MYO19, TSPAN13, RAD21L1, LAMA5, ATXN1, SERAC1, C1orf146, TLCD2, RAB31, PMS2, NPIPB13, VEZF1, CCNG2, TMEM26, VPS4A, SLC37A4, TULP3, RAP1GDS1, DCAF1, KIZ, SIRT2, AASDHPPT, FSTL3, IL6ST-DT,
TNFRSF10A, MFNG, LOX, CSDC2, PTRHD1, PDCD6, DSC2, EGFL8, TBL2, PNPLA2, SLC30A6, TXNIP, B4GAT1

Decreased expression (128):
- OR2B6 (olfactory receptor family 2 subfamily B member 6)
- DCAF12L2 (DDB1 and CUL4 associated factor 12 like 2)
- STAB1 (stabilin 1)
- RASL10A (RAS like family 10 member A)
- FNDC9 (fibronectin type III domain containing 9)
- AIPL1 (AIP like 1 HSP90 co-chaperone)
- GABRB1 (gamma-aminobutyric acid type A receptor subunit beta1)
- ZNF436 (zinc finger protein 436)
- CCDC13 (coiled-coil domain containing 13)
- CSTL1 (cystatin like 1)
- PRKD1 (protein kinase D1)
- TLR5 (toll like receptor 5)
- OR10A2 (olfactory receptor family 10 subfamily A member 2)
- ALOX12 (arachidonate 12-lipoxygenase, 12S type)
- MMRN2 (multimerin 2)
- FBXO6 (F-box protein 6)
- REEP6 (receptor accessory protein 6)
- LAMP3 (lysosome associated membrane protein 3)
- GH2 (growth hormone 2)
- POTEI (POTE ankyrin domain family member I)
- EPO (erythropoietin)
- HRG (histidine rich glycoprotein)
- ANKRD24 (ankyrin repeat domain 24)
- C4orf51 (chromosome 4 open reading frame 51)
- ZNF471 (zinc finger protein 471)
- FIBIN (fin bud initiation factor homolog)
- LEF1 (lymphoid enhancer binding factor 1)
- GLP2R (glucagon like peptide 2 receptor)
- MOG (myelin oligodendrocyte glycoprotein)
- LMNTD2 (lamin tail domain containing 2)
- UPB1 (beta-ureidopropionase 1)
- TSPAN16 (tetraspanin 16)
- ODAPH (odontogenesis associated phosphoprotein)
- NLRP10 (NLR family pyrin domain containing 10)
- ZNF559 (zinc finger protein 559)
- LIPT2-AS1 (LIPT2 antisense RNA 1)
- TTC22 (tetratricopeptide repeat domain 22)
- SPEGNB (SPEG neighbor)
- GC (GC vitamin D binding protein)
- POU2F3 (POU class 2 homeobox 3)
- SLC6A20 (solute carrier family 6 member 20)
- PIWIL1 (piwi like RNA-mediated gene silencing 1)
- KLK14 (kallikrein related peptidase 14)
- GPR20 (G protein-coupled receptor 20)
- NPIPB8 (nuclear pore complex interacting protein family member B8)
- LSMEM2 (leucine rich single-pass membrane protein 2)
- GLRB (glycine receptor beta)
- SMIM17 (small integral membrane protein 17)
- TTLL2 (tubulin tyrosine ligase like 2)
- CDKL4 (cyclin dependent kinase like 4)
- DIO1 (iodothyronine deiodinase 1)
- ALDH1A3 (aldehyde dehydrogenase 1 family member A3)
- KCNJ12 (potassium inwardly rectifying channel subfamily J member 12)
- PRPH2 (peripherin 2)
- GPC6 (glypican 6)
- RNASEL (ribonuclease L)
- BCAM (basal cell adhesion molecule (Lutheran blood group))
- RPGRIP1 (RPGR interacting protein 1)
- CDC37L1 (cell division cycle 37 like 1, HSP90 cochaperone)
- PHOSPHO2 (phosphatase, orphan 2)
- PLCG1 (phospholipase C gamma 1)
- ME1 (malic enzyme 1)
- LAP3 (leucine aminopeptidase 3)
- MARCHF11 (membrane associated ring-CH-type finger 11)
- DCAF13 (DDB1 and CUL4 associated factor 13)
- AHRR (aryl hydrocarbon receptor repressor)
- ALG14 (ALG14 UDP-N-acetylglucosaminyltransferase subunit)
- AHCY (adenosylhomocysteinase)
- PPARGC1A (PPARG coactivator 1 alpha)
- MYL5 (myosin light chain 5)
- UPK1B (uroplakin 1B)
- OR2H2 (olfactory receptor family 2 subfamily H member 2)
- PANK4 (pantothenate kinase 4 (inactive))
- ZNF2 (zinc finger protein 2)
- PDIA3 (protein disulfide isomerase family A member 3)
- GRAMD1C (GRAM domain containing 1C)
- SSTR2 (somatostatin receptor 2)
- ZNF548 (zinc finger protein 548)
- CLVS1 (clavesin 1)
- BUB3 (BUB3 mitotic checkpoint protein)
- MARCKSL1 (MARCKS like 1)
- SLC25A6 (solute carrier family 25 member 6)
- SNX3 (sorting nexin 3)
- TBC1D25 (TBC1 domain family member 25)
- GALNT4 (polypeptide N-acetylgalactosaminyltransferase 4)
- ANO10 (anoctamin 10)
- ZDHHC11B (zDHHC palmitoyltransferase 11B (putative))
- EOLA1 (endothelium and lymphocyte associated ASCH domain 1)
- HGH1 (HGH1 cochaperone)
- RASAL2 (RAS protein activator like 2)
- CIMAP2 (ciliary microtubule associated protein 2)
- JSRP1 (junctional sarcoplasmic reticulum protein 1)
- CASP3 (caspase 3)
- GFY (golgi associated olfactory signaling regulator)
- ADAP1 (ArfGAP with dual PH domains 1)
- HERC2 (HECT and RLD domain containing E3 ubiquitin protein ligase 2)
- LMAN2 (lectin, mannose binding 2)
- PTGES3L (prostaglandin E synthase 3 like)
- TRIP11 (thyroid hormone receptor interactor 11)
- CALML4 (calmodulin like 4)
- ANKRD18B (ankyrin repeat domain 18B)
- CAND2 (cullin associated and neddylation dissociated 2 (putative))
- ZNF668 (zinc finger protein 668)
- C21orf58 (chromosome 21 open reading frame 58)
- EFNA2 (ephrin A2)
- EVI2B (ecotropic viral integration site 2B)
- CBLL1 (Cbl proto-oncogene like 1)
- LIN7A (lin-7 cell polarity scaffold A)
- SUPV3L1 (Suv3 like RNA helicase)
- DAB2 (DAB adaptor protein 2)
- ZNFX1 (zinc finger NFX1-type containing 1)
- SEPHS2 (selenophosphate synthetase 2)
- ZBTB7C (zinc finger and BTB domain containing 7C)
- JAGN1 (jagunal vesicle mediated transporter 1)
- IL1RAPL2 (interleukin 1 receptor accessory protein like 2)
- RSF1 (remodeling and spacing factor 1)
- VSTM2B (V-set and transmembrane domain containing 2B)
- BHMT (betaine--homocysteine S-methyltransferase)
- DSCAM (DS cell adhesion molecule)
- ODAD1 (outer dynein arm docking complex subunit 1)
- SVEP1 (sushi, von Willebrand factor type A, EGF and pentraxin domain containing 1)
- GTF2H1 (general transcription factor IIH subunit 1)
- CLDN18 (claudin 18)
- RIPK4 (receptor interacting serine/threonine kinase 4)
- ZNF816 (zinc finger protein 816)
- ESCO2 (establishment of sister chromatid cohesion N-acetyltransferase 2)
- SLC25A5 (solute carrier family 25 member 5)
- ARHGAP11A (Rho GTPase activating protein 11A)
